BA-75-VA57_1uM
Homo sapiens, Harmonizome dataset NIBR DRUG-seq U2OS MoA Box Gene Expression Profiles

Dose=1uM, 7-[[5-chloro-2-(2,4-dimethoxyanilino)pyrimidin-4-yl]amino]-2-methyl-4-[4-(4-methylpiperazin-1-yl)piperidin-1-yl]-3H-isoindol-1-one, FAK inhibitor targeting PTK2 (Novartis, 67037549)

Link: https://pubchem.ncbi.nlm.nih.gov/compound/67037549
Set type: drug perturbation
Association: gene-drug perturbation associations by differential expression of gene following drug perturbation
Measurement: gene expression by RNA-seq

Increased expression (5):
- CCNI (cyclin I)
- POLR2G (RNA polymerase II subunit G)
- GFI1B (growth factor independent 1B transcriptional repressor)
- TMSB10 (thymosin beta 10)
- TMEM219 (transmembrane protein 219)

Decreased expression (3):
U2SURP, IDH3A, EGLN2
